NFAT5
Homo sapiens, Harmonizome dataset CM4AI KOLF21J CRISPRi Gene Perturbation Atlas

nuclear factor of activated T-cells 5, tonicity-responsive. The product of this gene is a member of the nuclear factors of activated T cells family of transcription factors. Proteins belonging to this family play a central role in inducible gene transcription during the immune response. This protein regulates gene expression induced by osmotic stress in mammalian cells. Unlike monomeric members of this protein family, this protein exists as a homodimer and forms stable dimers with DNA elements. Multiple transcript variants encoding different isoforms have been found for this gene. [provided by RefSeq, Jul 2008] (NCBI Entrez Gene Database, 10725)

Set type: gene perturbation
Association: gene-gene perturbation associations by differential expression of gene A following perturbation of gene B
Measurement: gene expression by RNA-seq

Increased expression (217):
FOXD1, ADGRE3, KNG1, IGFL3, PPBP, TMEM176A, GFRA3, RAX, LRRC14B, CSTL1, OR52H1, MS4A4E, HDC, NRN1, PLEKHG7, RHOXF2B, CD6, SRMS, ZC3H11A, NR1H4, CDH5, PAX9, PAX2, BMP8B, CLEC5A,
NUDT18, LONRF2, NPIPA3, GNRHR, LBX2, ATOH7, AIRE, HAND1, FOXC1, RGPD4, FETUB, HSD3B2, LRG1, ASB12, MYCT1, REN, GCKR, TRPV5, NOTUM, GAD2, LOC107986837, HBG2, ALX4, PNLIPRP2, SLC2A5,
SLC1A7, TMPRSS4, TMEM40, SMTNL1, UGT2B4, ST6GALNAC1, UNC93A, LRTM3, CATSPERT, CIMAP1D, MPIG6B, SPACDR, CPLANE2, SMIM38, CFAP65, OTOF, GATA2, LRRN4CL, COX8C, SH3TC1, SCRT2, PTP4A1, MEOX1, OR8D1, NXPE1,
BIK, CLDN9, IFIT2, TBX5, C1QTNF9, PTH, UTS2, TACR2, GSC, CDKN2C, ARMS2, SPDYC, FAM186A, KCNT1, PCDHA7, LEP, CHRM1, MAGEA2B, AKR1B10, APLNR, PTAR1, FAM163A, KLF2, ERICH6B, ADAM7,
SLC52A1, NACA2, PCDHGB2, ROM1, AMER2, C9orf50, SHOX, TOPAZ1, CHRFAM7A, KRT15, MAGEA11, VAX2, HAVCR1, MAB21L2, MUCL1, OTOP1, RGS4, CAPSL, MSMP, KCNA7, PPP1R27, NPY2R, TTC24, LRRC24, PRSS33,
VAV1, CDK20, COL17A1, KLK7, PRPH, PDCD1LG2, FCRL1, GSTA1, NTN5, CDH17, NLRP14, RERGL, CGA, FABP12, SLC25A23, GALNT15, TUBAL3, RP1, SLC25A28, GABRG1, PSG11, AREG, MAGEA12, CCDC166, FGF7,
GPT, FAM81B, OR14A16, KRTAP4-1, SMCO3, ITPKA, TSHZ3, PPP2R1B, FGF18, PRLR, TUFT1, PXMP4, CGN, A1BG, MTMR4, RPAIN, SLITRK1, ANGPTL6, LOXL4, TCHP, CYB561D1, GPC4, CACNB2, COG3, OR2B6,
ZNF484, FAIM, MAF1, TRAPPC5, SH2D6, GTF2H2C, PDE4B, ISL1, TOX3, SMIM30, ZNF644, ZNF335, ABO, MPL, STAG1, PRH1-TAS2R14, BNIP3L, LGALS3, SARAF, IBTK, HSPA2, BMPER, MIF4GD, TMEM181, SRD5A3,
PCBD1, DGUOK, KIZ, RASL10A, EIF4G3, SRRM5, APELA, TMEM106C, H2AC25, RMND1, NCAM2, PHLDA1, ARRDC3, SLC1A1, RASL10B, TSEN2, PGAM5

Decreased expression (111):
IQCN MRPL53 SGPP2 PTH2 MANSC4 CC2D2B ALPK2 SLC9C2 RFPL2 HAS1 TJP1 KLKB1 CFAP54 ETF1 SERPINE1 RAI2 OR2A5 CABCOCO1 AJM1 YPEL4 CLDN18 FMO3 RAB36 UBE2QL1 CSAG3
LTF NPFF PROX1 TLE6 PRB3 CPTP TPPP2 ANKRD53 P2RX2 GLRB ZBTB7B FKBP1C POU3F2 CRHR2 KISS1 CCDC22 SLC24A5 FGF16 C22orf31 NTF4 CDC20B ABCG8 BCL9L PTTG1IP FBXL17
CDH1 ADSS2 JRK VAT1L NLRX1 NRIP2 POLE3 TMEFF2 EPB41 ZFP36L2 SMARCA1 ANKRD16 SLC31A2 SLC26A7 NDUFAF2 UEVLD MEIG1 KCNE3 HYDIN HSP90AA1 PTS PCDHB5 TMED7 PPP1R3F CAMK4
DHRS13 ARL5A HADHA LRRC69 ENOPH1 NDUFAF6 RASSF7 STK26 S100A4 LIPH HTRA3 LTO1 DHRS4 NELFE SPATS2L PYROXD2 KRABD4 CDK5R1 BCL2L2 SLC7A5 NFAT5 TNFAIP8 USP50 MYL3 BTBD2
GABPA PCDHB13 OR4D1 BTN1A1 CHCT1 MCOLN3 GPR63 XDH ZNF219 FRA10AC1 DHX40
